# BRD-A23072235_PHENIRAMINE MALEATE_VCAP_6.0_h_10.0_um

Organism: Homo sapiens
Source: Harmonizome dataset LINCS L1000 CMAP Signatures of Differentially Expressed Genes for Small Molecules
Set type: small molecule perturbation
Association: gene-small molecule associations by differential expression of gene following small molecule perturbation
Measurement: gene expression by L1000 assay

Increased expression (28):
NELL2, PCDH7, SPDEF, CYTH1, PLCB1, HOMER2, RGCC, NID1, EDEM1, IFI27, LTF, CXCL13, SNCA, TCF4, TIPARP, DHRS3, TFPI2, NFKBIA, MMP9, FOXO3, STC1, 1060P11.3, GLUL, GDPD5, SERPINA3,
GLRX, ALDH1A3, ANPEP

Decreased expression (28):
- CCND2 (cyclin D2)
- MEIS1 (Meis homeobox 1)
- HOPX (HOP homeobox)
- PDZD8 (PDZ domain containing 8)
- IL1RN (interleukin 1 receptor antagonist)
- TLE1 (TLE family member 1, transcriptional corepressor)
- COL16A1 (collagen type XVI alpha 1 chain)
- RPL37A (ribosomal protein L37a)
- NOP16 (NOP16 nucleolar protein)
- NREP (neuronal regeneration related protein)
- ATP6V0E1 (ATPase H+ transporting V0 subunit e1)
- ADD3 (adducin 3)
- ETS2 (ETS proto-oncogene 2, transcription factor)
- TIMP3 (TIMP metallopeptidase inhibitor 3)
- ADGRE5 (adhesion G protein-coupled receptor E5)
- MFAP5 (microfibril associated protein 5)
- CX3CR1 (C-X3-C motif chemokine receptor 1)
- PPIF (peptidylprolyl isomerase F)
- IGFBP3 (insulin like growth factor binding protein 3)
- GRWD1 (glutamate rich WD repeat containing 1)
- STEAP1 (STEAP family member 1)
- LAMP5 (lysosome associated membrane protein 5)
- TSPAN8 (tetraspanin 8)
- HOXC6 (homeobox C6)
- MYC (MYC proto-oncogene, bHLH transcription factor)
- KLHL21 (kelch like family member 21)
- PTP4A1 (protein tyrosine phosphatase 4A1)
- SLC27A2 (solute carrier family 27 member 2)
